Scrna-Seq Vitiligo Multi-Step Process GSE129921 1
Homo sapiens, Enrichr library RNAseq Automatic GEO Signatures Human

Study: GSE129921
Set type: genes differentially expressed between conditions of a GEO RNA-seq study

Up-regulated or higher (250):
PUSL1, ASPHD1, MAD1L1, EIF4G1, JAK3, STARD3, SURF4, ACTB, GNG11, THEM4, PPP5C, RANGAP1, ISOC2, RALY, WBP2, KMT5A, ATP1B3, PPP4C, THAP7, CLCN7, ASPSCR1, YWHAQ, NOL7, HNRNPM, GLRX2,
CTRL, RP11-889L3.4, CBR3, ZGPAT, NR4A1, RNASEH2C, TNFRSF12A, CLPTM1, MCM4, TNFRSF14, FAM167B, FASTKD4, RARA, MLST8, CLEC11A, IER3, PFKL, POLA2, PFN1, PYCR1, H2BC18, FLNA, BANP, MCM5, TIMM50,
IKBIP, NELFA, CA14, WDR43, FANCA, IL16, HSPH1, GGT7, FAM86DP, WDR4, HACD1, CACNA1A, IL24, POLA1, GSDMD, PACSIN3, GNG5, DDIT4, DKK1, GFUS, FKBP1B, COX5A, CYBA, UCK2, CD276,
GNL1, DEPP1, GPX1, SGTA, NME1, TIMP3, FERMT3, NOTCH2NLA, DNMT1, INTS11, ISCA1P1, PRPF19, NDUFAF8, NFKBIB, CDKN1C, TMED3, QPRT, GCSH, KATNB1, CASP1, TOM1, SAFB, PEX14, CARD19, MANF,
C19orf25, DNPH1, TICAM1, PYCR3, RP5-1028K7.3, RHOT2, PYCARD, DSTNP2, PPAN, HSPBP1, S100A10, POLR2E, ALDH16A1, SHC1, TRMT61A, METTL23, CDKN1A, IMPDH1, FAM187A, PLN, PRXL2B, ADCY1, TMCO4, PHF7, GAPDHS,
GDF15, LAMA1, TSPAN4, FXN, BAIAP2, PLEKHA4, OGDH, ZNF326, LYPLA2, MRPS16, TIMM44, INPP5K, FBXW5, SHKBP1, GNPNAT1, SEMA4C, CCDC137, MT-ATP8, YWHAB, SNRPA, RND3, CLEC2B, PTCRA, ALDH1A2, CCHCR1,
C19orf48P, HSPB2, CXCL1, STC1, GARS1, MRPL12, BCKDK, MYO1E, HM13, MYEOV, BID, HGS, TBL3, LY6E, CIAO3, UBE2D1, MPG, ITPA, DNAJC2, UBAP1L, CHD3, PCSK1, VPS18, SLC68A1, ACOT7,
DUT, ING1, RNH1, EPN1, GADD45A, ERCC1, GGA1, SLC35F1, MAPKAPK3, FKBP1A, ADGRE5, SALL4, EWSR1, GRWD1, ATP6V0C, TSPAN14, SEC61B, GALK1, STAT6, TGFB1I1, HNRNPL, PFAS, THOP1, ARMC6, EVA1A,
TMEM220, B3GAT3, RP11-641D5.1, LSM2, CCND1, ZNF428, ZNRD2, TIMELESS, TRMU, ALKBH7, PAFAH1B3, RANBP1, HINT2, NUBP2, PLPP2, JMJD4, NCAPH2, SLC66A3, POU3F1, SEPTIN7P2, TRABD, GMPPB, CNOT9, FUZ, ARHGEF2,
CFAP97, SLC25A32, ACADS, CAVIN3, PYURF, WBP11, C2orf69, RRP1, WDR74, LSM7, NSUN5P2, TCERG1, BAIAP2L2, FKBP8, MED15, CTNNA2, RP9, FAAP20, SNRPB, RDH13, FADS2, CORO1B, LRRC59, PHLDA2, PEX39

Down-regulated or lower (250):
RCBTB2, ATAD1, IL6ST, GALNT10, P4HA2, MTM1, STX12, SSR2, LETMD1, COMMD2, SLC33A1, PAQR8, CCDC6, YPEL5, NAA30, VPS50, GCA, LYSMD3, CAT, IFFO1, MLF1, YIPF5, RBM18, TTBK2, RCOR1,
DACT1, EPS15, C2orf42, MED14, UBE2H, QPCT, ITGAV, HSPA13, UBTD2, SIDT2, TNFSF4, CETN4P, PCYOX1L, TM2D3, BBS7, ASAP1, STX8, ZNF792, CCDC82, TSPAN6, RPE, RP11-113I24.1, RXRB, CETN2, HSD17B4,
RAB5B, PRKACB, PLP1, RNGTT, ZNF117, CDADC1, PIGT, YIPF1, WASF3, SMIM14, FTL, PTPRM, TMEM254, SEC22A, ASAH1, SUCLA2, SLC44A1, VANGL1, H2BC21, TAPT1, GLMP, AL022067.1, CELF1, SUPT7L, IFNGR1,
CCDC28A, RNF103, NCOA1, KDM3B, ANKRD13A, NBDY, CRNKL1, BCDIN3D, NUDT11, C3orf38, ROBO1, FBXL5, SH3BGR, SPTLC1, RNF113A, RSPRY1, KIF1B, RUFY3, PTPN4, GCLC, STARD5, GSTA4, SOS2, OGA, AKTIP,
TRPA1, ARMC1, SEMA4F, BTBD10, SCD5, OSGEPL1, SLC9A9, ARL6, RALGAPA1, BTD, MARCHF7, CAMSAP2, SPOPL, SLC35A1, NR2C2, CCDC127, GET1, CLK2, SBF2, BRPF3, PFN2, FPGT, VAMP3, MANBA, TMED5,
ZXDA, PHKB, SCFD1, ATMIN, CCNDBP1, POM121, SUFU, SCRG1, ATP2C1, ADAM9, TTC3, PLCL1, DLG5, DLD, SCYL2, UBR3, PNPLA8, CBY1, COQ5, KLHL15, SOCS5, CPD, ZNF268, TYR, CLDND1,
CDK5RAP3, CCPG1, CRBN, ZNF555, MSANTD3-TMEFF1, TMEM245, WDCP, NR3C1, TLN2, TMEM59, PLEKHH1, LNX2, SGMS1, COMMD9, APP, ENDOD1, SLC38A9, LTBP1, FAM117A, CLIP3, TYRP1, DAZAP2, ZBED4, TADA2B, ASNSD1,
COG6, PHF20, ARHGEF3, NR1D2, NME1-NME2, HECTD4, DNAJC10, LMBRD1, SH3D19, SCP2, TMEM170B, TRIQK, UST, SLC30A6, PHLPP2, PIGK, NOMO3, MMUT, ZRANB1, CPQ, EFR3A, STAU2, KIF3B, MEGF8, MAP2K6,
SH3YL1, PLXNC1, VTA1, COG5, HDHD2, FHIT, ACVR1B, PNRC2, PCNX1, PRCP, SMAD4, PINK1, ZKSCAN2, TNKS, HERC4, SCAMP1, TPP1, NEU1, ADGRA3, JMY, RALGAPB, SNX6, TTC33, DCTN4, KBTBD3,
FBN1, CNNM4, EMC3, ATG4A, PUM2, TSPAN31, ACVR1, RALGAPA2, PEX11B, HTATSF1, MFSD8, IGIP, CSAD, GLI3, VPS36, CHSY3, PEX2, SV2B, H3-3B, JAK1, VPS4B, UNC119B, PIGN, ATG4C, NATD1
